Organism: Mus musculus
Source: KnockTF
Method: differential expression after knockdown or knockout of a transcription factor or cofactor; direction is not given

Most changed genes, in the source's order (500):
Sln Hamp Myl7 Fimp1 Tnn Klrg1 Spaca7b Fmr1nb Crabp2 Serpinb2 Tmem225 Cfd Cyp2a5 AI593442 Fam24a Mybphl Cldn11 Serpinb5 Myl4 Iqcf3 Zbbx Smok4a Ccl1 Cxcl5 Or10ag58
D630023F18Rik Il12b Elovl3 Prl7d1 Or14j9 Cypt12 Or8b1c Or52e2 Slc44a5 Or4n4 Il13ra2 Ms4a10 Cidec Pcsk1 Slc5a7 Klra7 Il5 Cxcl13 Ropn1 Uox BC048562 Pdx1 Sfrp4 Klra22 Mug7-ps
Lipk Crp Cd96 4933407I05Rik Ifng Sack1e Pdha2 Ccdc70 Or8g29 Dsg1c Gzmb Or8b39 Cyp2e1 Prl2c5 Hp Scd4 Or13c7c Or5ac19 Zyg11a Timd4 Ifne Adh7 1700013H16Rik Cd3d Nkg7
Wnt10a Wnt8a Fam162b Matn4 Sstr1 Rpusd2 Vmn1r24 Or10a5 Or52ab7 4933416I08Rik Or10q1b Fcnb Klrd1 Clec9a Nmur2 Or1e26 Sntg2 Ccr1l1 1700120E14Rik Il2rb Gm3230 A1bg Klra19 Alox8 Gpr63
Cxcr2 Vwce Ccl5 Tmem163 4933404G15Rik Vmn1r37 Adamts8 Ms4a3 Cox8c Csf2 Tarm1 Gimap3 Adipoq Or1e33 Cntnap5a Cd8b1 Atp2c2 1700003G18Rik Magea6 Pappa2 Ptx4 Cd8a Gfi1 Stfa1 Slc15a5
Cd209d Sfrp2 Cdh1 4930543E12Rik Dmrt1 Abi3bp Xcl1 Gm16982 Btbd16 4933432K03Rik Mmp9 Defb41 Negr1 Steap1 Il1r2 4930404H11Rik Gzma Cpz Cst9 Prl2c3 Ankrd69 Or2ah1 Txk Ccdc110 Tmem26
Magel2 A1cf Or51a25 Mmp25 Ffar2 Grid2ip Or8h10 Bsx Tff3 Vsig4 Rab44 Klk1b27 Ctla4 Arg2 Fbn2 1700020N01Rik Ccl21a Sv2c Or9k2b Ccdc3 Fbln7 Or6c5 Or9q1 Cdh3 Mmp3
Zfp185 Krt33a Or7a40 Or10a4 Macc1 Tm4sf5 Fasl Tgif2lx1 Fan1 Cyp2b10 Or9g8 Matn3 Krt15 Ubqln3 Fbln1 Or4c116 Kera Glycam1 Msmb Speer8-ps1 Ctsw Or2b28 Chct1 1700009N14Rik Pnoc
Nkx2-2 Ccdc54 Or4a47 Sun5 Gm9 Clec4n Ttll8 Tnfaip6 Cd7 Rem2 Zfp334 Gm11545 Cdh17 Dnase1l3 Hepacam2 Ccr7 Or4d10b Arg1 Gp6 Mup1 Or8g30 Or4p18 Or6f2 Frmd3 Sycp1
Stfa2 Frmpd1 Prmt8 Or2ag1 Eln Or52a33 Klk1b16 4931431C16Rik Vmn1r33 Ipcef1 Tnfsf8 Col22a1 Vmn1r67 Tcf23 C1ql1 Ear7 Mlc1 Gjc3 Apol7c Rsph4a Plch1 Kcne2 Aqp4 Ism1 Gm6994
Lck Mab21l2 Or8b55 Avpr1b Unc79 Cwh43 Ca6 A330023F24Rik Psd2 Or14a260 Slc38a5 Or10ag53 Tnfsf18 6330415B21Rik Hamp2 C2cd4c Rtbdn Comp Fmo4 Nsg2 P2ry10 Gfra1 Tmem143 Golga7b Fras1
5730488B01Rik Cd209f Cxcr3 C1qtnf3 Poln S100a7a Mmd2 Casr Efnb3 Trem1 Pspn Tnfsf11 Or52d1 Hoxd12 Vax2 Serpina3g Drd4 Rragb Klra23 Kdm4d Nsun7 Prf1 Gpr171 Or2w1 Mdk
Tnfrsf18 BC048679 Slamf8 Adamts16 2310069G16Rik Ugt2b35 Clec4d Gm8579 Il1b Lgi2 Tll1 Or52m1 Opn4 Or8k28 Gpr18 Fndc8 Siglece Pde6a Gprasp2 Cd2 Slfn4 Krt19 Cdk1 Cox7b2 Krtap4-13
H2-Ab1 Or51t4 Gpr88 Gzmc Cd209a Or2q1 Tdo2 Mageb1 Lce1h Cilp Fgf12 C530005A16Rik Or10ak14 Scg2 Serpina1d Ighmbp2 Insm2 Flrt1 Dnajb8 Lrrc15 Kif11 Or8c17 Gpr3 Slc2a5 Ucp3
Smr3a Bpifb5 Defb9 Nr2e1 Or4n4b Tcfl5 2310057J18Rik Olr1 A730008H23Rik Or10g1b Taar2 Grap2 Tceal7 A2m Klrc1 Fam187b Dlx1 Ly9 Pkp1 Akap5 S100a9 Ear3 Tmprss11e Acsm5 Slc1a3
Zfp174 Or6c3 Folr2 Gapdhs Sucnr1 Shbg Gap43 Pla2g4f 1810008I18Rik 4930455J16Rik Or2v1 Spic Tmprss4 Omd Sult2a6 Atf3 Acot12 Olig2 Ear10 Lgi1 F5 H2-T3 Hoxb13 Gzmk Or8g53
Hsd17b14 Mxd3 Stfa2l1 9330158H04Rik Baiap3 Lpar2 Nox4 Plin1 Clcnka Clec7a Epha1 Dlx6 H2-Aa Mucl1 Xlr5c Retnla Or5t5 Dnaaf19 Cdc25c Klrb1a Serpinb11 Skint3 Serpinb9g Gm14461 Fbxo16
Col24a1 Camp Tfrc 1700024G13Rik Gpr82 Cfh 2810049E08Rik Or2ad1 Ccne2 S100a8 Pbk H2-Eb1 Or6c35 Cbr2 Ptn Thbs2 Sptlc3 Ranbp3l Ddx4 Nr4a3 Fmod Kntc1 Slc40a1 Stat4 Vmn1r211
Mctp2 Nrl Spag7 Casq1 Cst7 Ciita Ptprn Mpo Or52e5 CK137956 Slpi Hoxc10 Zcchc13 Vmn1r35 Kif18a Tas2r116 Vmn1r75 Acp5 Lat C730036E19Rik Ttc24 Or1l8 Pacsin1 Cyp1a1 A330033J07Rik
Trem3 Slc25a18 Igbp1b A530064D06Rik Ncr1 Bmp8a Klra15 Lox Or7g35 Aebp1 Hsd3b2 Csn1s1 2810032G03Rik Mastl Zfp352 Mill1 Irf4 Or51i1 Wnt4 Hmgcs2 Kif23 Skap1 Klhl29 Tnfsf15 Col8a2

Perturbed factor: Kdm5b (DataSet_11_210)
